Organism: Homo sapiens
Source: CM4AI KOLF21J CRISPRi Gene Perturbation Atlas, Harmonizome

Up-regulated genes (203):
HEATR6, ASAH2, NEUROG3, SLC6A13, ALX3, TRMT61A, NLRP7, CHRNA1, SIGLEC1, KCTD21, KMO, RGL3, OR6J1, SHC4, LIPH, TMEM176A, DCDC2B, AMDHD1, CLCNKB, WFDC10A, PRR18, ANKRD34A, TGM6, WDHD1, NUP205,
GABRA4, OR1B1, CCN5, FAM237B, INSYN2B, CDK19, CFAP107, EMILIN2, RILPL2, H2BC3, LOXL3, AKR7L, CMKLR1, PRSS21, STAT3, AKAP9, ETV2, PHACTR3, PEX1, OXR1, ECEL1, PADI2, SPINK14, SRL, METTL23,
ADGRG4, TENT5D, FAM151A, NEU4, CCDC170, IFT27, CALML6, HRH1, SULT2A1, SLCO2B1, RTN4RL1, GARNL3, ASCL5, C1QTNF9, NAT16, PYHIN1, OPA1, PCDHA8, CHRFAM7A, ADAT3, ITIH6, MDFIC2, PAX7, ASB15, ADGRG1,
P2RX3, BLNK, ATP1A1, GH1, OR56A4, SETD7, CCR6, GYPA, CPNE5, GGT6, TGM1, ARMCX2, CCDC190, DCAF6, SPNS3, AP3D1, ZNF263, MEOX1, CLIP4, PLGLB2, SULF2, PCDHGB2, GNRH2, CSAG3, GFRA3,
CTSF, LSP1, IP6K3, EIF4G3, PRKN, CCNB3, TMPRSS12, ZNF232, STAP1, ZNF761, PARVG, CEACAM16, TULP1, IQCN, RNF227, PTGS2, COL4A3, MYH7, TRPV5, MOBP, AP4S1, UCP1, ARHGAP5, ZFYVE21, CLNK,
LIMS4, GPRC5D, RSPH9, NLRP12, CPB2, EPX, ZNF546, CDH26, NXNL1, SLITRK1, CSNK2A2IP, C1QTNF9B, GBP4, OPTC, IL2RA, GRIN3B, MNX1, TAS2R5, BCAS3, PROKR1, POU2AF1, OR51I1, DPY19L3, CFAP20, SMC5,
CGB1, DNTT, LPA, HTR3C, ALPG, PAX8, IGFL3, LY6S, SPIRE2, PARP3, CD300LG, PLA2G5, TMED6, FAM222A, CMTM1, GBX1, ADGRA2, DYTN, LRRC56, AGTR1, BTG4, CFAP157, HGD, SPACA5, DKK2,
SECTM1, FOXJ1, SHROOM2, HTR1B, TGDS, SALL2, BHMT2, SETSIP, NCF1, ZNF880, RBM4B, PTPDC1, CYP3A43, SPINK6, AVP, HILPDA, MOS, TREH, ZAR1L, H4C2, PRDM7, GMNC, HMGCS2, RNF225, CHIC1,
GLRA3, ZNF782, NCAM1

Silenced gene: H4C5
